Organism: Mus musculus
Source: Enrichr library RNAseq Automatic GEO Signatures Mouse
Set type: genes differentially expressed between conditions of a GEO RNA-seq study

Up-regulated or higher (250):
2610005L07Rik, 5031410I06Rik, Abca5, AC139131.1, Acot5, Adgrd2-ps, Aff3, Ago2, Ahr, AI607873, Alpk3, Ano3, Ano4, Arhgap28, Arhgap31, Arhgef10, Astn2, Atp10a, Atxn1, Atxn2, B3galt5, BC035947, Bcl7a, Ca12, Calb2,
Ccbe1, Ccdc171, Ccl21d, Ccn2, Cdc14a, Cdh10, Cfap100, Chst11, Col6a5, Cpeb2, Cplane1, Creb3l2, Crim1, Csmd1, D430019H16Rik, D630045J12Rik, Dab2, Dag1, Ddi2, Dennd4a, Dip2c, Dlg5, Dnah7b, Dnmbp, Dock4,
Dock5, Dock9, Dsp, Dst, Dtna, Dvl3, Ece1, Eda2r, Eef1a2, Efs, Eif2ak2, Elf1, Epb41l3, Esr2, Eya3, Fam13a, Fam169a, Fat1, Faxc, Fbn2, Fgd3, Fgf1, Fmn1, Frmpd1, Gabra1,
Gabrb2, Galnt13, Gatad2b, Glp1r, Gm10118, Gm10241, Gm10600, Gm10662, Gm10709, Gm11843, Gm13841, Gm14048, Gm14052, Gm15429, Gm16503, Gm17097, Gm17131, GM20425, GM21961, GM21962, Gm2223, Gm2541, Gm26566, Gm26920, Gm26992,
Gm28036, Gm37601, Gm4202, Gm43498, Gm4787, Gm5537, Gm5891, Gm6166, Gm7347, Gm7809, Gm8210, Gm8750, Gm9847, Gpr179, Gpsm1, Gramd1b, Greb1l, Gtf2a1, Gvin3, H2-T24, Has1, Hcn1, Helz, Helz2, Herc3,
Idi1-ps1, Il17ra, Inka2, Itsn1, Kank1, Kcng3, Kcnj2, Kcnq5, Kirrel3, Klf8, Kmt2d, Lama1, Lama3, Lgr6, Lhfpl3, Lonrf1, Lrrtm3, Mamdc2, Mamld1, Map3k5, Mark1, Mast4, Mc2r, mt-Nd4l, Myo19,
Myocd, N4bp2l1, Naip6, Neb, Nedd9, Nos2, Nphp3, Nr6a1, Nxf3, Nxpe2, Osgin2, P3h2, Pabir2, Papss2, Paxip1, Pcdhga5, Pclo, Pde7b, Peli2, Phactr4, Phf24, Phf8, Phlpp2, Pik3cg, Pitpnm3,
Plch1, Plekha8, Plekhh1, Polq, Ppfibp1, Pprc1, Prrc1, Prrc2b, Ptgdr2, Ptpn4, Ptprz1, R3hdm1, Reg2, Rel, Reln, Rgs22, Rhobtb1, Rassf4, Robo1, Scaf4, Scn3b, Tdh, Sema5a, Sez6l, Sfmbt2,
Sfrp2, Sgpp2, Sh3gl2, Slc18a2, Slc19a2, Slc24a4, Slc25a42, Slc38a3, Slc6a17, Slc8a1, Slc9a7, Slfn10, Speer4a3, Sstr1, Ston2, Styx, Susd4, Syne2, Synpo, Sytl5, Taf4b, Tanc1, Tecpr2, Thada, Tlcd5,
Tll1, Tmed8, Tmem151b, Tmem198, Tmem71, Tmtc2, Tnfsf11, Tox2, Tram2, Trim30a, Unc13b, Urb1, Usp31, Vmn2r-ps21, Wipf3, Wwc2, Zbtb8b, Zdbf2, Zfhx4, Zfp142, Zfp169, Zfp398, Zfp568, Zfp781a, Zfp783

Down-regulated or lower (250):
Sox11, Mtx2, Micos10, Mmd2, Trappc2b, Marveld3, Cnksr1, Btnl2, Ankrd35, Ndufs4, Esd, Pgap6, Fam163a, Fbxw13, Tspan1, Coxfa4, Cldn5, GM42742, Tnfsf13, Gm4724, Scarf1, Tmem35b, Dynlt1f, Prdm6, Lrp13,
Snrpb2, Rtn1, Gm3362, Epcam, Rspo3, Atp5mc2, Hdhd3, Mdh1, Pomp, Cldn10, Jkamp, Igfbp6, Dipk1c, Ly6e, Itgb3bp, Cox7c, Mcts2, Ppl, Sprn, Cd1d2, Immp2l, GM28048, Bpifb4, Prdx2, Isx,
Mlf1, Cdpf1, Olfml1, Mnd1, Cdkn3, Enho, Gemin6, Rpl39, Rpl29, Tle5, Sdhaf4, Gpc3, Thyn1, Msln, Nudt2, Egfl6, Gm21013, Mtln, Lmntd1, Akr1e1, Gm7666, Hdc, Gabra3, Sec62, Rbis,
Rps7-ps3, Tomm7, Hmbs, Gm9625, Pcolce, Rtraf, Rcsd1, Exoc3l4, Lrrc17, Grb7, Fbxw21, Gm7658, Fxyd6, Rassf3, Nectin2, Retsat, Atp5mj, Gm2042, Tbx2, Tbca, Wdr86, Mrpl33, Pex2, Islr, Tcf21,
Tex21, Slc27a2, Thap3, Fbln7, Wnt4, Wnt9a, Tm2d3, Gm8355, Anpep, Dmkn, Pramel51, Prr15l, Bcap31, Ndufc2, Rpl3, Spcs1, Polr1d, Polr2k, Eola1, Pltp, Spats2l, Oaz2, Atraid, St14, H2af-ps2,
Atp5mk, Atp6ap1l, Sectm1b, Lsm5, Chrm4, Sdf2, Tmem88, Gbp2, Prxl2b, Rpl39l, Tnfrsf19, Epn3, Dcun1d5, GM20388, 2610528J11Rik, Ddx52, Mrpl20, Slc66a2, Psmg3, Mrps7, 1810009A15Rik, Lypd6, Ndufa6, Atp5f1c, Rps7,
Gm8226, Tmsb4x, Gng11, Fndc5, Hoxd9, Hao2, Gm11007, Gm8730, Map1lc3a, Tm4sf1, Eif3m, Gm2007, Ssbp1, H1f0, Hsd17b2, Aldh3b1, Sdr42e1, Lypd6b, Crls1, Hsd17b8, Sem1, Eif3e, Nfib, Abhd14b, Cebpe,
Gm3508, Tacstd2, Fkbp3, Tspan6, Gm20257, CAAA01147332.1, Rpl35, Rnaseh2b, Ccdc106, Commd1, Gpr55, Bicdl2, Alad, Rwdd1, Cgn, Commd3, Laptm4b, Ocln, Nbl1, Rpl22l1, Gpx4, S100a16, Polr2h, Pou2f3, Ndufv2,
Nrg2, BC029214, Ndufb4, Nudt17, Iftap, Plekha6, Carnmt1, C1qtnf12, Rpl22, H2az1, Emcn, Rps27a, Lipe, Washc3, Uqcrb, Celsr3, Timm8b, Krt19, Pam16l, Cox20, Gm29216, Efna4, Ss18l2, Aldh1b1, Tmod1,
Slc23a3, Glrx3, Atp6v1g1, Vstm4, Rnaset2b, Ccdc91, Magoh, Mrpl35, Chchd2, Hoxb7, Pigp, Zfas1, Bambi, Upk3b, Elovl1, Irf6, Krt7, Arhgef19, Snrpe, Mbl2, Serpinf1, Fut2, Hoxd8, Icam2, Rarres2

Gene set: Retinoic Dispensable Somatic Ovary GSE94802 2
Study: GSE94802
